JNJ-1661010
Homo sapiens, Harmonizome dataset LINCS L1000 CMAP Chemical Perturbation Consensus Signatures

Set type: small molecule perturbation
Association: gene-small molecule associations by differential expression of gene following small molecule perturbation
Measurement: gene expression by L1000 assay

Increased expression (3):
RPS4Y1 PAK1 CD101

Decreased expression (2):
MAP7, YIF1A
